LCT
Homo sapiens, Harmonizome dataset LINCS L1000 CMAP CRISPR Knockout Consensus Signatures

lactase. The protein encoded by this gene belongs to the family 1 of glycosyl hydrolases. The protein is integral to plasma membrane and has both phlorizin hydrolase activity and lactase activity. [provided by RefSeq, Jul 2008] (NCBI Entrez Gene Database, 3938)

Link: https://ncbi.nlm.nih.gov/gene/3938
Set type: gene perturbation
Association: gene-gene associations by differential expression of gene A following perturbation of gene B
Measurement: gene expression by L1000 assay

Increased expression (250):
XIC FOLR1 GPX3 CHP1 CRYAB HSPA1A PEG10 PROM1 DLK1 TFPI2 RHOBTB3 THBS4 NNMT EFNB2 TLCD3A FIS1 LIMCH1 BST2 CXCL13 DYNLL1 HSPB8 BAMBI PLAAT3 COL9A3 ATF3
BMP2 GPNMB CDKN1C PXDN TM4SF1 KRT19 SST LCP1 AMOTL2 MBL2 PLK2 ADIPOQ ASNS CD55 SPINT1 SIK1 LY6E ADIRF STC2 TENT5A POLR2D SLC4A4 SLC26A2 NUPR1 KAZN
ID4 LGALS3BP CDKN2A VAMP8 TGFBR3 TNNI2 RBPMS TNNC1 RBM34 APOBEC3B DNAJB2 SLC2A1 SGCE ING3 TAX1BP3 MT1X NR4A1 SNCA AZGP1 AKAP12 VTCN1 PRDX2 PLAAT4 MSLN GAREM1
ADAMTS1 ID1 AK1 SOX10 JUP CD320 SMC1A TNNC2 MT1M GALNT1 SFRP1 ARG2 SLC7A5 NRCAM FABP4 NEDD9 MAFF CPM MAST4 SLC19A2 TSPO GULP1 CXCL14 IDO1 SLIT2
PGGHG PPFIBP1 MYH10 SCGB2A1 LOX RGL1 ARMCX1 TOX IL17B SLC2A3 DCHS1 PIN1 DLX5 ADRA2A ANKRD10 TNMD PDGFRL NR4A2 PRKAR2B PENK GPX1 MFAP5 EGR3 RRAGD FMOD
ACTA1 MFGE8 TARP ADI1 CNN3 TECR HMGN3 DHRS2 PRODH VLDLR ZNF91 CP MITF DCT MT1E KLHL41 COL9A2 ATG101 OSBPL9 EXT1 MIA TMPRSS2 COL2A1 SLC18A1 P3H2
RND3 KRT14 VPREB1 TES GTPBP2 RAP2A NEAT1 SGK1 NDRG1 FOSB ATP9A IGLL1 H1-0 ZBTB16 JAM3 MRPS30 AKAP9 SERPING1 MIR22HG C3 PRUNE2 ATP8B1 IL6R ABCA8 ID3
GNG11 SLPI ELF4 LUM PEG3 CDH1 DNAJA3 PLIN1 DHDDS RYR1 ARPC1B RABAC1 ISG15 PPP1R15A NARF LAMA2 FABP5 TRIB1 SSPN TRIP6 CCNA2 IFRD1 HACD2 ITIH5 PLEKHM1
PDK4 MN1 EMP1 MAGED1 E2F2 RTN2 PTPRM HOXD1 STXBP1 RALA GSN MYOF SYNE1 GALE WASL EML3 CYBA IL7R CHRDL1 PPP2R5E JUNB PRR5 TIMP3 PLS3 TAGLN
AMIGO2 COL11A1 LAMP1 TMSB15A PXDC1 CCND3 IGF2R AKR1B1 RCAN1 FOXO1 PTPN13 TCIM INPP4B PIM1 YIPF6 OSBPL1A SYNE3 ORC5 BCAP31 ELN FAM30A PYCR1 KRAS ADSL FBLN1

Decreased expression (250):
RPS4Y1, KDM5D, EIF1AY, S100A8, SNAP25, AQP9, CAMK2N1, S100A9, SORL1, BID, MMP12, SRGN, RB1, GATM, FGR, SYT1, PAK1, CSTA, NCF2, FCGR3B, OLFM4, MNDA, ALCAM, FCN1, CES1,
FCER1G, SORD, F12, TYROBP, LY86, CHN1, NELL2, NR2F1, RGCC, DAXX, C5AR1, VSNL1, DHRS3, CD99, TBXA2R, CADPS2, CYP4F3, GBA1LP, DDX3Y, RNASE6, SERPINF1, ROBO1, CD93, SRC, STK10,
HCK, THY1, KCTD12, RGS10, HBB, IL1RN, PLEK, FBP1, MARCKS, USP9Y, PLEK2, MEIS1, FGFR2, CEP15, MYBL1, DHRS9, LRP4, CXCL8, PILRA, FERMT1, PLCB1, BLNK, GLCE, C1orf115, OLFM1,
PBX1, PRR7, CLDN8, LYZ, AIF1, SSX2IP, NUDT11, CD300A, FEZ1, CCL18, COL4A5, TMEM158, B4GALT6, MPO, CDCA4, LGALS1, LTBP1, RAB23, ARG1, SLC6A1, NPL, SELL, CEACAM5, CALD1, GRIA2,
HS2ST1, GRB7, F13A1, SATB2, MSMO1, HSD11B1, BCL2A1, SQOR, CEP68, PLAU, FZD3, SET, TDO2, MS4A1, RARRES1, S100A12, SIRT3, SLC15A2, SMARCA1, USP10, ZNF589, ALDOB, CFHR2, SLC39A8, CALML4,
CHST15, SLC22A4, FCER1A, MAP2K6, HAL, PRKCA, PID1, CSPG5, BCHE, CTNNA2, EPHB2, CD44, H2AC6, AKR7A3, TREM1, TBC1D9, CYP2E1, RMND5A, STEAP1, CPD, GPM6A, CDC42EP3, LMNB1, ADH5, ENTPD1,
CPA3, HPX, LILRB2, NLGN4X, SLC16A1, TM4SF4, ISOC1, CCR1, MTARC2, EFHD2, GGH, MYO1B, PLN, PDGFC, CXCL5, CD14, HPR, ECT2, F2R, CLEC4A, CD86, SCD5, CLC, NLGN4Y, LGALS4,
A1CF, TTTY15, PPP2R5C, SQLE, ME2, UBXN7, KCNMB1, HCRT, NRGN, ACOX2, TP53I3, PPA2, ZBTB18, TMC5, EREG, CHIT1, IRF8, KYNU, MMP10, UGT2B4, PLGRKT, SGMS1, HMGA1, UGT2B15, CALCRL,
ATRN, IDE, PPP3CA, C3AR1, LEFTY1, KNG1, PDE4B, TMEM45A, CPS1, NIBAN1, G0S2, CRYBG1, SOX9, F5, NEBL, AKT3, SCGB1A1, ACSL4, CD302, CPOX, SPARC, GCA, RFC3, UBR5, PRDX3,
CTSS, FBXW2, APCS, TXN, MBOAT7, CEACAM6, TCTN1, AHCY, CXCL1, PLP2, NUDT21, SEMA4G, BASP1, ESD, KRT6A, ALDH5A1, CD27, CAMP, ATAD2, SLC11A1, ALOX5AP, PRNP, MFN1, CCP110, MMP9
